# CRCGN009_HEPG2_24H:I20

Organism: Homo sapiens
Source: Harmonizome dataset Carcinogenome Chemical Perturbation Carcinogenicity Signatures
Set type: small molecule perturbation
Association: gene-small molecule perturbation associations by differential expression of gene following small molecule perturbation
Measurement: gene expression by L1000 assay

n-(2-bromo-2-ethylbutanoyl)urea 10.12 um perturbation at 24 h in HEPG2 (Carcinogenome)

Increased expression (31):
- LCN2 (lipocalin 2)
- IKBKE (inhibitor of nuclear factor kappa B kinase subunit epsilon)
- P4HTM (prolyl 4-hydroxylase, transmembrane)
- RPP38 (ribonuclease P/MRP subunit p38)
- PNKP (polynucleotide kinase 3'-phosphatase)
- ABCC5 (ATP binding cassette subfamily C member 5)
- CBR3 (carbonyl reductase 3)
- HOXA10 (homeobox A10)
- CLPX (caseinolytic mitochondrial matrix peptidase chaperone subunit X)
- DENND2D (DENN domain containing 2D)
- DNAJB2 (DnaJ heat shock protein family (Hsp40) member B2)
- ABHD6 (abhydrolase domain containing 6, acylglycerol lipase)
- GSTZ1 (glutathione S-transferase zeta 1)
- MAP7 (microtubule associated protein 7)
- CRK (CRK proto-oncogene, adaptor protein)
- NUDT9 (nudix hydrolase 9)
- TIAM1 (TIAM Rac1 associated GEF 1)
- IKZF1 (IKAROS family zinc finger 1)
- FAIM (Fas apoptotic inhibitory molecule)
- RAB4A (RAB4A, member RAS oncogene family)
- JADE2 (jade family PHD finger 2)
- ATP11B (ATPase phospholipid transporting 11B (putative))
- CYB561 (cytochrome b561)
- ANO10 (anoctamin 10)
- CRTAP (cartilage associated protein)
- PSMA4 (proteasome 20S subunit alpha 4)
- PSME2 (proteasome activator subunit 2)
- SSB (small RNA binding exonuclease protection factor La)
- STXBP2 (syntaxin binding protein 2)
- EMC3 (ER membrane protein complex subunit 3)
- HTR1F (5-hydroxytryptamine receptor 1F)

Decreased expression (23):
PCNA, TRIB3, ARID5B, GTPBP8, ZNF586, CDC20, MAPK13, EGF, PEG10, HMG20B, SLC7A5, CRELD2, PKIG, TEAD3, UBA5, MAP4K4, SOX12, ZNF668, CDS2, CRNKL1, IDH3B, CDIP1, RBM4B
